Organism: Homo sapiens
Source: Harmonizome dataset CM4AI KOLF21J CRISPRi Gene Perturbation Atlas
Set type: gene perturbation
Association: gene-gene perturbation associations by differential expression of gene A following perturbation of gene B
Measurement: gene expression by RNA-seq

Increased expression (298):
LBHD1, FETUB, ATP6V1G2, KCNJ1, UCP3, EGR3, CCL5, GNRHR, GALNT15, PCDHGA1, HSPB6, CD52, CYP3A4, NXPE1, EFCAB3, PTGIR, ZNF492, UBQLNL, TF, KIAA1755, GCKR, SLC2A5, PNLIPRP1, UFSP1, HIGD2B,
KYNU, TMEM150B, NBPF10, HEATR9, DPPA3, SCG2, PGAM4, LGR5, GPR55, DLL4, NPIPA8, IYD, PLEKHG7, UPK3B, CD274, MYBPHL, PDE6A, SLC6A1, OR52H1, NRAP, SLC6A2, UCN, SIX2, PKP1, HGS,
MBD3L3, BIRC3, PAX5, ANKRD34A, TYRP1, GFAP, OLIG3, LRRC10B, LRG1, TLX3, DSG3, OR2J2, CAPNS2, PKD1L1, CLEC5A, CCNB3, FSCN2, OR10A6, GJA10, ZNF799, POSTN, CDKN2B, TRIM74, DNAAF19, SMPX,
ACSL5, SLC25A2, WNT16, C10orf53, TSPAN1, KHDC1L, MLANA, HNF1A, PRG4, NPIPB8, FAM131C, ABCC11, APOBEC3H, SMIM45, H4C14, AKAIN1, MINDY4B, CGB3, ANKRD40CL, PLAAT2, EIF2S3B, PTH1R, ZG16, ACER1, C20orf202,
SAMD11, VCX3A, CFAP99, TLE6, PRB4, OAS1, ZNF436, CD300LG, CD300E, SPDYE6, P2RY2, TAS2R5, NCBP2L, GPR4, CLDN9, CLDN2, BARX2, INSRR, KCNT1, C1QTNF1, GLP2R, KLRF1, MIP, STXBP5, DNASE2B,
CACNA1S, NR1I3, TNFRSF19, PIGR, TREML1, CCDC154, DEFB134, TDRD10, FAM177B, PATE1, APOL5, ZBED6, NIPAL4, CD8B, CLEC4C, RSPH10B, DRD3, VWA7, ISL2, PCDHGB5, TEX38, CDH19, GOLGA6B, CYSLTR2, RGS18,
OR56A3, LRCOL1, NGB, HSPB9, ELANE, TOPAZ1, SYNE3, KLHL6, AQP3, RETNLB, TBC1D21, QNG1, FUT6, MT1A, CHRM4, TEX12, BPIFC, TGM1, DCT, VPREB3, ERVV-1, GPR150, NPC1L1, OR6B3, CSNK1A1L,
PLA2G2C, RNASE7, ETV3L, OR52N2, OIT3, HMX1, CFP, CRYGN, IRX1, CISH, CFI, TGM6, KRT40, IL33, RAB7B, FOXG1, KLK6, FSHR, NCCRP1, FCRLB, ZC3H11B, KCNV1, CTXN2, ASCL3, RPH3AL,
LRRC37B, PPP1R16B, TTLL9, SYCE3, CDH6, PCSK7, PTAR1, SNX1, WDPCP, ZNF551, DGKA, OTUD5, EPHA6, CFAP44, CRHR1, GABRB1, SRRM5, BATF3, VCX3B, KCNAB3, LGALS14, CYP7B1, SH2D6, AP4E1, ZNF420,
MTFR1, RWDD2B, GLUD1, SF3B3, PCM1, WDR27, TLCD5, ANKRD13A, SPATA12, RICTOR, CRACDL, TYW1B, COP1, REXO5, GDF3, ACTN2, GRTP1, PKNOX2, MADD, DUSP10, COX6A2, PPM1F, SNX32, LKAAEAR1, HES2,
MAP3K5, MCTP2, ZNF180, RAE1, KBTBD6, CYTH1, WDR74, FANCC, TAFAZZIN, RNF167, UNC45A, NUP205, FAM120C, QPCTL, TCF12, KIAA0825, GTSE1, CDCA8, RNASEH2A, SH2D3C, CHRNA5, GSTM2, MOGS, EFR3A, FMN1,
CHTOP, CAMLG, SNX27, ZNF853, DECR1, CTSV, PLEKHB2, ELOVL1, TXLNA, ZNF449, TENT4A, SHMT1, MAP4K3, STRIT1, SMIM31, MYH3, MED7, FRMPD2, REEP1, GLIPR1, CACNG4, LYPD5, ZFAND3

Decreased expression (145):
PTH2R, RPS28, TRIM39, TLR2, TRIM17, PNMA8C, EIF2B5, RASL10A, MPPED1, SFTPD, RBMS1, XKRX, SEMG1, RHPN1, SLC46A2, S100A14, IER5L, OVOL1, GSTP1, CCDC83, SLC28A2, NTRK1, CRYAB, CREB5, SERF1A,
GAPDHS, PLK5, MC1R, GREM2, CTAGE9, RHBDD3, EGFL8, KNOP1, APBB1IP, STYXL2, MSR1, ABCB1, SOX30, CCDC9B, MYCT1, LAT, ANKRD65, C22orf31, PAGE4, MSMP, GLUL, TMEFF1, IGFBP2, ANKDD1B, CEP72,
CORO2B, HMOX1, NEK1, NEBL, SLC11A2, ADI1, AGPAT4, ADAM11, IL1RAPL2, SPDYE12, ZNF418, ALDH1A1, RAD21L1, MPZL2, TGFBI, KDM3A, LITAF, TMSB10, ACBD5, CBY3, SCARF1, FAM13C, SYT7, RALGDS, RAB11B,
TM6SF1, LONRF2, ENKUR, EFCAB8, CMKLR2, SNRPE, ZNF37A, SLC44A3, RPL34, STAC2, TPTE2, EIF4A1, AP1B1, UCHL1, ARPC5, F13A1, ATAD1, COX17, NMRK2, AFP, CYFIP2, ATP5MJ, MPPE1, RPL36, PPP1R9B,
PPIF, SLC39A7, ZNF14, PXDN, ZKSCAN4, WBP1, CCDC146, NFATC1, SRSF3, LYPD6B, MISO1, DENND2B, KAT5, PEX1, ZNF606, TSNAX, TMBIM4, SNRPB2, FKBP7, TRAPPC1, ELAVL3, METTL24, POLR3GL, RASGEF1C, HSPB1,
SMARCB1, RPL30, KCNJ6, COXFA4, FTL, RGS5, C19orf33, FABP7, NANS, SLCO2A1, POLR2J, MRPL2, RET, DIMT1, TKT, PCGF1, CCDC93, POLR2C, TMEM245, LRCH2

Gene set: POM121
POM121 transmembrane nucleoporin. This gene encodes a transmembrane protein that localizes to the inner nuclear membrane and forms a core component of the nuclear pore complex, which mediates transport to and from the nucleus. The encoded protein may anchor this complex to the nuclear envelope. There are multiple related genes and pseudogenes for this gene on chromosomes 5, 7, 15, and 22. Alternatively spliced transcript variants encoding different isoforms have been observed. [provided by RefSeq, Jul 2013] (NCBI Entrez Gene Database, 9883)
